TDRD12
Homo sapiens, CM4AI KOLF21J CRISPRi Gene Perturbation Atlas, Harmonizome

Up-regulated genes (223):
ABCC11 ACP1 ADAM22 ADH7 AFTPH AKR1C2 ANGPTL5 AOC3 APOC2 ARRDC2 ASIC1 ASIP B3GALT2 BORCS7 BRD7 BROX BTN3A3 C19orf25 C19orf73 C2orf66 CABP7 CALCA CARD18 CCDC124 CCDC17
CCDC198 CCDC83 CCER2 CD160 CD33 CD68 CDC7 CFHR3 CHRNA10 CLDN2 CNBD1 CNTN6 CR2 CRHR1 CTSS DDHD1 DHRS2 DHX29 DNAJC9 DRC3 DYNLL1 EDAR EDN1 ELAVL3 EVPLL
EXOC1 EXTL2 FAM167A FAM221B FAM81B FBXL15 FBXL8 FKBP1C FOLR3 FUT3 GATA6 GBP6 GDF9 GGT7 GH1 GJC2 GPATCH8 GPR21 GRAPL GRXCR1 GSK3B H2BW1 HAT1 HCAR1 HCN2
HES2 HEY1 HIGD1C HPX HTR1F HTR3C IFITM5 IL1R1 IL37 IL6R KLF2 KPNA2 KRT86 LACTBL1 LCN1 LEKR1 LGALS4 LILRA6 LMO2 LOC124900192 LONRF3 LOXL4 LRR1 LSP1 LY6H
LYZL4 MAB21L3 MACIR MAP3K7CL MGP MINPP1 MMP11 MOB4 MPZL3 MRPL10 MRPS10 MTMR6 NCKAP1L NDST4 NKAIN2 NME8 NOC2L NPFF NPIPB8 NR1H4 NRF1 NRGN NRIP2 NUDCD2 NUTM2A
NYX OLAH OR6B1 OTOP2 OXGR1 OXLD1 P2RY6 P2RY8 PAEP PAX3 PDHA2 PEAR1 PERM1 PFKFB1 PGR PHOX2A PHYKPL PITX2 PITX3 PLA2G2C PLA2G5 POLR1E POU3F3 PRELP PRKAG3
PSG5 PTGDR PTH1R PTOV1 PYDC1 QPCT RAB3B RAD51C RANBP3L RASA4 RAX RFPL2 RGPD4 RNASE6 ROM1 RPL24 RSPO3 SACK1C SAMD11 SBK1 SCG3 SCGB3A1 SCLT1 SCNN1G SERPINB11
SH2D1B SIGLEC9 SLC25A2 SLC30A3 SLC39A12 SLC9D1 SLFN14 SLIT2 SMIM35 SMPX SNRPA SPAM1 SPATA3 SPHK1 SPMIP9 SPOCK2 SQOR SRFBP1 SYT15B TAS2R3 TBX1 TBX5 TCIM TEX19 TEX48
TFF2 TGOLN2 THEM5 THUMPD2 TNFRSF6B TOMM20L TREX2 TRIM60 TRIM74 TRPV5 UCN UGT2B15 VXN WBP2NL WDR87 WNT8B XBP1 XCR1 XKR3 ZNF132 ZNF396 ZNF705D ZNF860
